Silenced gene: TEX15
Species: Homo sapiens
Database: CM4AI KOLF21J CRISPRi Gene Perturbation Atlas, Harmonizome

Up-regulated genes (248):
A2ML1, ACOT1, ADGRG3, AGR2, AGTRAP, ALX4, ALYREF, APBB1IP, ARHGDIB, ASGR2, ATOH7, ATP1A4, ATP8B2, ATP8B4, ATXN7L3B, B3GNT9, BGLAP, BTK, BTNL3, BTNL8, C1orf159, C1orf56, C1QL3, C1QTNF9B, C3orf49,
C6orf58, CA6, CALHM4, CAPS, CARD9, CASQ2, CBLN3, CCDC152, CCDC9B, CCN6, CD300A, CD79A, CD86, CD8B2, CDAN1, CDKN2A, CDYL2, CERS3, CES1, CHRFAM7A, CNTN5, COL9A2, CRHR2, CRYGA, CTSW,
CYP3A43, CYS1, DISP2, DLX6, DMRT1, DNAAF1, DNAH8, DRD4, DUSP13B, EBLN1, EIF3CL, ENTPD2, ENTPD4, ERFE, ERFL, ETV3L, EVI2B, EXD3, F8A2, FAM161B, FCSK, FLI1, FOS, FOSB, FOXD1,
GDPD3, GDPGP1, GGACT, GJA10, GNAT2, GNMT, GOLGA7B, GOLGA8R, GOLGA8T, GPR37L1, GPR62, GPT, GPX2, GRAP2, GUCA2A, GZMM, H3C14, HAL, HCN4, HERC2, HIBADH, HIPK3, HKDC1, HTRA1, HYAL1,
IL17B, IL31RA, IMPG1, IP6K3, IQCN, IRX4, ITGBL1, KCNJ15, KCNK9, KCTD3, KIF12, KISS1, KLF11, KLF3, LAMB3, LAMB4, LCN10, LENG9, LHX2, LMO1, LOC124902436, LRRC31, LRRC74B, LRRC75B, LRRFIP1,
LY6L, LYL1, MAP1LC3C, MAP3K12, MATN2, MFAP4, MMP19, MND1, MRC1, MSR1, MSX1, MUSTN1, MYH9, MYO7A, NME5, NPNT, NR1I2, NRG2, NRSN1, ODAPH, ODF4, OLIG1, OR13A1, OR2B6, OR56A3,
OR6F1, OSBP2, OSGIN1, OVGP1, OVOL1, PAGE4, PANK4, PAX5, PCDHGA7, PCDHGB1, PCDHGB5, PCDHGB7, PDC, PDCD1LG2, PF4V1, PGR, PHF11, PLGLB2, PLSCR2, POMC, PPDPFL, PPP1R15B, PTGIS, RAG2, RASSF1,
RBM24, RCC1, RGPD3, RHOB, RSPH4A, S100G, SAXO5, SEC23IP, SERPINA10, SETD5, SGCA, SHC4, SHISA7, SLC13A5, SLC15A5, SLC18A3, SLC37A2, SLC46A3, SLC6A1, SLC7A4, SLC7A6, SLC7A8, SLC8A1, SLC9C2, SLCO2B1,
SORBS2, SOWAHB, SOX2, SPATC1L, SPDEF, SPMIP5, SPRY3, SPTBN5, SSC5D, SSTR1, TAF7L, TAS2R3, TCL1B, TEX11, THEMIS, TIGD6, TIMP3, TLNRD1, TM4SF20, TMEM132D, TMEM132E, TMEM260, TMIGD2, TRIB3, TRIM37,
TRIM42, TRPV5, TTC24, TTLL2, UNC79, UPK3B, USH1G, VASH2, VAV1, VCAM1, VILL, WDR11, WNT4, WNT5B, ZAR1, ZC3H11B, ZC3H12D, ZFP92, ZKSCAN3, ZNF575, ZNF648, ZNF835, ZNF90
